CPC006 MCF7 6H-isoliquiritigenin-10.0
Homo sapiens, Enrichr library LINCS L1000 Chem Pert

Set type: genes differentially expressed after treatment with a drug or compound
Resource: https://clue.io/

Up-regulated or higher (45):
C2CD5 LINC01565 CD40 MISP ECD CCKAR CLCNKB ASMTL ANKRD12 LOXL1 AMT CASKIN2 CLN3 ALDOB CD81 PTK2B HSP90B1 CDC40 DYNC2LI1 ATP5PF APOL1 SH3BP5 IFNGR1 ERLIN1 HSPH1
IGHM HSPA1L HLA-DMA ZXDB CEP76 UMPS ZNF586 FOXC2 SYNGR3 AAK1 MBNL2 CYP2W1 ADH5 PPCDC CDHR1 DTL EP300 FAM234B DICER1 MCOLN1

Down-regulated or lower (25):
- CRYZ (crystallin zeta)
- SMYD3 (SET and MYND domain containing 3)
- YRDC (yrdC N6-threonylcarbamoyltransferase domain containing)
- GTF2E2 (general transcription factor IIE subunit 2)
- EIF1AX (eukaryotic translation initiation factor 1A X-linked)
- HBB (hemoglobin subunit beta)
- DSN1 (DSN1 component of MIS12 kinetochore complex)
- DNAH6 (dynein axonemal heavy chain 6)
- IQGAP1 (IQ motif containing GTPase activating protein 1)
- BABAM2 (BRISC and BRCA1 A complex member 2)
- ARID5B (AT-rich interaction domain 5B)
- DPT (dermatopontin)
- FUT9 (fucosyltransferase 9)
- ATXN2L (ataxin 2 like)
- HAX1 (HCLS1 associated protein X-1)
- PLEKHH3 (pleckstrin homology, MyTH4 and FERM domain containing H3)
- COMMD4 (COMM domain containing 4)
- CCDC81 (coiled-coil domain containing 81)
- CSGALNACT2 (chondroitin sulfate N-acetylgalactosaminyltransferase 2)
- ARHGAP1 (Rho GTPase activating protein 1)
- PPP2R5A (protein phosphatase 2 regulatory subunit B'alpha)
- ABCD1 (ATP binding cassette subfamily D member 1)
- PHC1 (polyhomeotic homolog 1)
- HSPG2 (heparan sulfate proteoglycan 2)
- SPAG7 (sperm associated antigen 7)
